Organism: Homo sapiens
Source: Enrichr library LINCS L1000 Chem Pert
Set type: genes differentially expressed after treatment with a drug or compound
Resource: https://clue.io/

Up-regulated or higher (104):
AASS, AGRN, AMZ2, AP2S1, APOO, APPBP2, AQP1, ARHGAP28, ARHGAP32, ARHGAP33, ARHGAP35, ARID5B, ASRGL1, ATP2B3, AURKA, BABAM2, BCL11B, BCLAF1, BSPRY, BTN2A2, C11orf71, C5, CBL, CCDC59, CCL25,
CCR9, CD33, CD44, CDC45, CEP104, CEP68, CHD8, CHRNA4, CLU, CNTN1, COL11A2, COMMD4, COPZ2, COQ8A, COQ8B, DDR2, DICER1, DKK3, DSG2, DSN1, DTNA, EDA, EDEM3, EN1, ENSA,
FAM149B1, FBL, FDFT1, FGA, FNBP1, FSHB, GOLGB1, GPR107, HAVCR1, HEMK1, HFE, HNF4G, HSP90B1, HSPH1, IGHM, ITGA2, ITGB1, KLHL21, LOC100170939, MEIS3P1, MELK, MIA2, MNAT1, MYC, NABP1,
NBR1, NOSIP, NOTCH1, NPRL2, NREP, NUSAP1, ODR4, P4HA2, PCMT1, PHGDH, PIGB, POLG2, PPCDC, PRCP, PTK2B, RAC2, RAD50, RHOV, RNF167, SLC27A3, SYNGR3, UBE2C, UBE3B, UBQLN2, ULK2,
UTP14A, WASHC3, ZNF586, ZW10

Down-regulated or lower (59):
- AP1M2 (adaptor related protein complex 1 subunit mu 2)
- CLEC7A (C-type lectin domain containing 7A)
- ASGR2 (asialoglycoprotein receptor 2)
- STAT5B (signal transducer and activator of transcription 5B)
- TJP1 (tight junction protein 1)
- ITSN1 (intersectin 1)
- HLA-DRA (major histocompatibility complex, class II, DR alpha)
- CTTN (cortactin)
- PDE4DIP (phosphodiesterase 4D interacting protein)
- KCNK7 (potassium two pore domain channel subfamily K member 7)
- API5 (apoptosis inhibitor 5)
- VIPAS39 (VPS33B interacting protein, apical-basolateral polarity regulator, spe-39 homolog)
- SCARB1 (scavenger receptor class B member 1)
- APOA1 (apolipoprotein A1)
- TP53BP1 (tumor protein p53 binding protein 1)
- ZSCAN2 (zinc finger and SCAN domain containing 2)
- GH1 (growth hormone 1)
- GPAA1 (glycosylphosphatidylinositol anchor attachment 1)
- UTP25 (UTP25 small subunit processome component)
- CETN3 (centrin 3)
- AOX1 (aldehyde oxidase 1)
- KCNA10 (potassium voltage-gated channel subfamily A member 10)
- ALDH9A1 (aldehyde dehydrogenase 9 family member A1)
- ABRAXAS2 (abraxas 2, BRISC complex subunit)
- CLEC1B (C-type lectin domain family 1 member B)
- BRCA2 (BRCA2 DNA repair associated)
- PCM1 (pericentriolar material 1)
- P2RY2 (purinergic receptor P2Y2)
- ALDOA (aldolase, fructose-bisphosphate A)
- DAG1 (dystroglycan 1)
- CHIC2 (cysteine rich hydrophobic domain 2)
- COPB2 (coat protein complex I subunit beta 2)
- EIF3M (eukaryotic translation initiation factor 3 subunit M)
- NR2E3 (nuclear receptor subfamily 2 group E member 3)
- ADK (adenosine kinase)
- BRD3OS (BRD3 opposite strand)
- ABCE1 (ATP binding cassette subfamily E member 1)
- HSPA13 (heat shock protein family A (Hsp70) member 13)
- RADX (RPA1 related single stranded DNA binding protein, X-linked)
- PHC1 (polyhomeotic homolog 1)
- ADAM28 (ADAM metallopeptidase domain 28)
- DPT (dermatopontin)
- ZSCAN18 (zinc finger and SCAN domain containing 18)
- ZNF821 (zinc finger protein 821)
- ABL1 (ABL proto-oncogene 1, non-receptor tyrosine kinase)
- PVR (PVR cell adhesion molecule)
- CDC14B (cell division cycle 14B)
- LDB3 (LIM domain binding 3)
- EID1 (EP300 interacting inhibitor of differentiation 1)
- L1CAM (L1 cell adhesion molecule)
- TIMM17B (translocase of inner mitochondrial membrane 17B)
- ATP2A3 (ATPase sarcoplasmic/endoplasmic reticulum Ca2+ transporting 3)
- PRPF40A (pre-mRNA processing factor 40A)
- ASH1L (ASH1 like histone lysine methyltransferase)
- DECR2 (2,4-dienoyl-CoA reductase 2)
- APOC4 (apolipoprotein C4)
- APOD (apolipoprotein D)
- KCNA2 (potassium voltage-gated channel subfamily A member 2)
- PVALB (parvalbumin)

Set: CPC006 SNUC5 6H-BRD-K68548958-20.0
